# CAPNS1

Organism: Homo sapiens
Source: CM4AI KOLF21J CRISPRi Gene Perturbation Atlas, Harmonizome

Up-regulated genes (230):
MGP, YWHAB, MEIG1, PDK4, ASCL2, CYP2F1, PLVAP, TBC1D28, CGB7, STT3B, HSD17B13, GYPB, SLC16A4, MPZL1, PITX2, PASD1, CPHXL2, IL21R, ANK1, OASL, SLC4A8, NLRP14, GEMIN8, ZHX1, CEACAM6,
UNC93A, SHOX2, KCNJ15, NPPA, PLGLB1, CENPX, ACD, CYB561A3, CIROZ, ALDH3B1, KATNBL1, ALPK3, HHIP, DNAH6, MATCAP2, SYCP1, SPINT3, TBC1D3L, CD28, LIAT1, MISO1, TAS2R46, MYL7, LDLRAD1, RHOT2,
SLC35G5, NEXN, PCDHGB2, GNG8, CD8B2, SEPTIN11, HLTF, MS4A4A, RNF113B, DMAC2L, UCP1, CD300LF, THSD8, TMPRSS13, APOA2, NRGN, EDAR, DNAH10, NRROS, SPP2, AHR, C6orf118, SPMAP1, AURKC, SMLR1,
RPL35, ZFP3, C20orf202, ARSI, ITGAM, KCNK7, KLRK1, LRRC24, NOTCH2NLB, SOX30, SELL, CLEC20A, CCDC144A, ZNF44, ZNF581, CLXN, SEPTIN12, BMP5, GP1BB, PLA2G4E, ALDH3B2, PLA2G5, DIABLO, PSMA8, ITGBL1,
KCNE4, ALAS2, ITIH6, CHID1, DIO2, GUCY2D, AMN, C2CD4C, KIF26A, SRP9, LOC124901449, IZUMO3, ZNF726, GATA1, BMP8B, ZBED6, FAM131C, DNAAF4, UBE2L5, CARD18, C2orf78, GID4, TMPRSS6, AGBL1, CD164L2,
ST8SIA4, SAG, TMUB2, HCRT, IRX5, TXNDC8, ELOVL7, GPR21, RIIAD1, CELA2A, POTEA, CFAP45, FBXO40, ELFN2, KBTBD3, DEFB134, SIGLEC15, IL12A, F5, SERPINB2, SGCG, CFP, DPEP3, NBEAL2, LRRN4,
P2RX1, RTN4IP1, MRPL38, NPNT, OOSP1, NOBOX, ANO8, SPATA45, SLC4A11, HS3ST6, GC, HMX1, TMSB15A, MCM2, COX8C, HAMP, TDRD1, PRSS55, LRRK2, FBXL8, LY6L, SLC6A12, C13orf46, EMX2, PRSS27,
PMPCA, C5AR2, UPK3BL2, MAEL, SIGLEC11, FFAR4, STAC, DGCR6, BECN1, LRRD1, EXT2, C1QL2, DHX34, OR2AJ1, VMO1, AKR1B15, NCCRP1, FOXC2, THEMIS, FOLH1, KCNU1, LRG1, THAP11, TFPI, DHCR7,
DLX4, EDDM3A, SLC9A3, GOLGA6A, NXPH3, TRPM8, PTPRC, F13B, TIAM2, SUN3, NMUR1, PADI4, C2orf66, TRIM77, SH2D4B, MYL10, RGPD8, NKAPL, CRB3, DBH, HTR3E, ILDR2, ANKRD11, SPINK4, IMPG2,
ZMYND12, SPDYE17, KLK11, PBOV1, C8B
